Set: CPC015 A549 24H-le 135-10.0
Species: Homo sapiens
Database: Enrichr library LINCS L1000 Chem Pert
Set type: genes differentially expressed after treatment with a drug or compound
Resource: https://clue.io/

Up-regulated or higher (39):
AAK1, ADAP2, ADH5, ARHGAP33, ARL6IP4, ASMT, ATF4, ATP5PF, ATP6V1D, C5, CACNG4, CACNG5, CASKIN2, CASP6, CCNF, CDHR1, CIB2, CYP51A1, DCT, DHX38, DNTTIP2, EIF4B, ERLIN1, GAR1, GRID2,
HBB, HEMK1, ISYNA1, MGRN1, MLLT11, NOSIP, NPC1, OR1D2, PSMA7, SLC35F2, SNCA, STX1A, TRIM13, ZNF862

Down-regulated or lower (35):
CCDC15, BTD, ECEL1, DLEC1, SLC27A3, MYO1F, OR10J1, NOX4, CCZ1, CILP, DDX27, OXCT1, NR0B1, MELK, ATP1B1, TBPL1, CDK10, CALU, BCAT2, NR4A3, NTRK2, NSUN6, TMCO1, BZW1, CCT8L2,
MTCL1, LHCGR, AP1M2, ITSN1, PRL, ITCH, BNIP3, BACE2, TBX10, NR0B2
